Organism: Homo sapiens
Source: Enrichr library L1000 Kinase and GPCR Perturbations
Set type: genes differentially expressed after knockdown, knockout, mutation or overexpression of the named gene
Resource: https://clue.io/

Up-regulated or higher (300):
LOC100507164, IBA57, EXTL3, SLC9A2, ARHGAP1, VSX1, KEAP1, PDGFB, TP73, LZTS1, DDR1-DT, TNPO2, SOX30, ADRA1D, BRSK2, CCDC70, ITSN2, CACNG2, CLCF1, RRAGA, IGF2-AS, LRP10, SPATA31C2, MAGIX, S100A6,
ETV1, RNFT1, TCP10L, LATS1, ZNF471, HABP4, ESPN, RCE1, KDM6B, CRX, TIPARP, CDK5R1, CRHR1, NEIL1, SCN2B, NPHP1, ADRA1A, LOC100130354, GPC1, FLJ11292, TBC1D22B, PLA2G2F, LOC100505960, GNAO1, ADARB1,
SEMA3D, TWF2, SIK2, AKAP13, OR2H2, NAGLU, FAM106A, IL1RAPL1, DCAF13, KIF26B, C2orf42, TCP10L3, AMPD3, KANK1, MAG, HRH2, EXTL1, ABCC5, JAK3, GTPBP10, MARK2, FSCN2, ALAS1, MYL6, PADI4,
CMKLR1, LOC100294145, SMG7-AS1, MAU2, SLC18A3, ADAM10, ZNF771, FAT1, NIPAL3, IL1B, ZCCHC14, DUSP4, C13ORF41, NEU2, SLC26A1, MAGEB3, EPM2A, APC2, ELL, ARHGEF12, PRDM8, ADGRF1, CYP2A13, NAG18, TAOK2,
GPR25, GRIN2C, HGC6.3, F2RL3, PYGO1, ITGB3, CT62, NPR2, FOXB1, C5AR2, GPR68, GRIP1, TEX13A, DNASE2, WSCD2, POFUT2, SPATA31F2P, SSTR3, HTR7P1, ZFYVE9, TMEM121, CHRNA4, ERC2-IT1, GCM1, IDUA,
MC1R, MTSS1, RBFOX2, NTN3, MLL4, LINC00588, IGSF9B, HES2, TCF25, EMX1, MBD1, HIF1AN, NBR1, C6orf47, TCL6, MINAR1, ZSWIM8, PLOD3, DNAAF8, HOXD9, FOXD3, MAGEC3, ZBTB7A, SIGLEC8, RUSC2,
ANKS1B, KLF17P1, SYF2, MYF5, MROH9, ABTB2, HCN2, CARD14, AVPR1A, NOP14-AS1, FOXL1, MYL10, VPS13B, RGR, TM2D1, MAVS, TANK, WIPF2, TM9SF1, LINC03124, ZNF80, IL21, RFX3, ASMT, TNFRSF10D,
LINC01711, NRXN3, AMN, IQSEC2, SQSTM1, SLC19A4P, RASA1, AKAP4, CADM4, BPESC1, BTF3P11, WNT1, MUSK, PDPK1, RNGTT, MATN4, DSTYK, CAPN6, PCYT1B, MED25, INKA2, NIN, H2AC15, ABCA2, COL11A2,
VHL, PTPN1, ARIH1, PPIAL4A, ADAMTSL2, IST1, GIPR, KRT3, MSI1, SP3P, PLA2G15, GALNS, FGF18, PCDHGA11, ANKFY1, RARS2, TBC1D1, ITGB5, SNTB2, PDZD7, JHY, OPRD1, NDUFAF5, FOXO4, CPLX2,
FBXW10B, RAPGEF2, ZNF667, ETV2, MMP11, GPR32, FGF17, IGH, RELA, SPEF1, GRM1, POLG, GNAI1, APPBP2, UPK2, CCDC82, MAPK11, HS3ST3B1, TNP2, ARL4D, IER3, CACNA1C, ST3GAL2, PCDHA6, RAB30,
BICDL1, SSX5, FZD8, PPFIA3, PGK2, WRNIP1, LBX1, FZD9, FYN, SIX5, WIPI1, MDM2, KNL1, GOLGA8G, CDK13, MTUS2, NCOA3, SAA3P, TUBB7P, NRP2, TRIB1, RABEP2, DLG4, ATRX, SARDH,
EPOR, TRIM23, MIP, DLGAP1, ADAM30, SLC25A14, ASIC4, MYO7B, MTNR1A, KCNQ4, AKIRIN2-AS1, RAD21L1, GPR135, RAP1GAP, LOC100287590, GHR, ZC3H7B, LTB4R2, ARHGEF11, ZBTB33, ERBB3, NACA2, CHRNE, SCIN, TBX5

Down-regulated or lower (300):
ABCD4, ABO, ADAM5, ADAMTSL4, ALMS1, AMHR2, ANAPC15, ARL6IP4, ASF1B, ASPM, ATP5PO, ATP6V0A2, AURKA, AURKB, AZGP1P1, BIN3-IT1, BIRC5, BLVRA, BNIP1, BORA, BPY2, BRCA1, BUB1, CABP5, CAMK1G,
CASR, CCDC9, CCHCR1, CCNA2, CCNB1, CCNH, CCT8, CD320, CDC20, CDC23, CDC25B, CDC25C, CDK1, CDKN2A-AS1, CDKN3, CDT1, CEACAM3, CENPA, CENPC, CEP131, CEP41, CFAP70, CHAF1B, CHAT, CHN1,
CHRNB3, CIB2, CINP, CLOCK, COQ8B, CRTAP, CSE1L, CSTF1, CTAGE1, CTNNAL1, CYRIB, DCAF15, DEFB126, DEPDC1, DKFZP434C153, DLGAP5, DMAC2L, DMC1, DNM1L, DRAP1, DSCC1, DTX2P1-UPK3BP1-PMS2P11, DUS4L, DUSP21, EDA,
EEF1A1, EIF4EBP1, EPHA5, FASTKD2, FBXO22, FGF22, FLT4, FOXN3-AS2, FRG1, FSHR, FUT3, GABRQ, GEMIN2, GFM1, GLRX3, GNL3LP1, GNPDA1, GNRH1, GOLGA6A, GSN-AS1, GSTCD, GTF2A2, GTSE1, HCN4, HCRT,
HDAC2, HDAC6, HMGB1, HMMR, HR44, HROB, HTR1A, IBTK, IFNA1, INCENP, ING2, INSIG1, ITGAE, KATNA1, KCNA10, KIF20A, KIF20B, KIF2C, KLHL22, KMT2D, KXD1, LBR, LDHB, LGALS14, LINC01587,
LOC100272228, LOC100507619, LOC730227, LOC81691, LRIT1, LSM4, LSM6, MAP2K5, MAPKAPK5-AS1, MASP1, MC5R, MCHR1, MCM10, MCM3, MCUR1, MKI67, MRPL39, MTERF3, N4BP2L2-IT2, NCAPG2, NCAPH, NCAPH2, NCKIPSD, NDC80, NECTIN1,
NEK2, NEURL1, NEUROD4, NFIL3, NIPSNAP1, NOL12, NOS1, NR2C1, NR6A1, NSUN7, NTNG1, NUDT13, NUP155, NUP214, NUP54, NUP93, OIP5, OPN1SW, OPRM1, OR10J1, OR1D2, OR1G1, OR2B6, OR2F2, OR2J3,
ORC5, PAFAH1B3, PARP2, PCBD1, PCCB, PCNA, PDPR, PDS5A, PGRMC1, PIMREG, PKMYT1, PLK1, PLK4, PMF1, PMS2P1, PMS2P3, POP4, PPCDC, PPIA, PPP1R2C, PRAMEF11, PRAMEF12, PRIM1, PRKACA, PRKAG2,
PRPF18, PRRG3, PSMA3, PSMB1, PSMB10, PSMD9, PSME1, RAD51, RBM19, RBM26, RDH8, RFC2, RGS12, ROS1, RPA2, RPL21, RPL23A, RPL32, RPL39, RPL41, RPL5, RPL7, RPL7A, RPL9, RPLP0,
RPS10, RPS12, RPS14, RPS15, RPS18, RPS24, RPS29, RPS3A, RPS4X, RPSA, RREB1, RRH, RSU1, RTF2, RUVBL1, S100A5, SCN7A, SDHD, SHBG, SHMT1, SIRT5, SIVA1, SLC19A1, SLC35A1, SLC5A5,
SLC6A5, SMC3, SNRPD1, SNX6, SPACA1, SPAM1, SPINT3, SSBP1, SSRP1, SSX7, STX17, TAAR2, TAAR3P, TAAR5, TACR1, TAS2R13, TAS2R16, TAS2R7, TBCD, TDRKH, THOC5, TIMELESS, TOMM70, TOP3A, TPGS2,
TPSG1, TRAIP, TRAP1, TRIP11, TTC21B, TTC22, TTK, TUBA8, TUBGCP2, TYRO3, UBE2C, UMPS, USP53, VDAC3, VPS53, WASF3, WDR62, XCR1, XPO4, XYLB, ZIC4, ZMYM1, ZNF442, ZNF507, ZSWIM1

Gene list: MAP2K2 knockdown 96h A375
